# paclitaxel-1542

Organism: Homo sapiens
Source: Harmonizome dataset CMAP Signatures of Differentially Expressed Genes for Small Molecules
Set type: small molecule perturbation
Association: gene-small molecule associations by differential expression of gene following small molecule perturbation
Measurement: gene expression by microarray

Increased expression (99):
ADAP1, ADTRP, AGFG1, ALOX15, ANK2, AP5Z1, APOL6, APOM, ARPIN, ASAP3, ASB1, BMP15, CAMK2B, CBFA2T2, CCDC68, CDC42BPA, CLDN1, CLSPN, COA1, COBLL1, CRYGC, CUL7, DFFB, DNAJC6, DOCK5,
DUSP4, EMCN, FGFR2, FLJ11292, FOXG1, GPC1, GPR176, GPR21, HDAC7, HDLBP, HFE, HIGD2A, HROB, IGSF6, IL6ST, LAMP3, LDLR, LILRA6, LMO2, LPCAT4, LPIN1, LPXN, LUZP4, MACF1, MAL,
MARK4, MEF2D, MFAP3L, MLXIP, MMP15, MPP3, MTA1, MVD, MYL4, NAALAD2, NEK9, NOD2, NOX1, PBX2, PCNX1, PDE10A, PHF8, PIP5K1A, PNPLA4, POLL, POM121L2, PPIA, PRODH, RBM34, RELB,
REM1, RHEB, RIMS2, RNF125, RPL3L, RPL7, SLC7A11, SLC9A8, STC1, SYNJ2, TAF9B, TRAIP, TSPAN32, UBR2, UPK2, VASP, VCAM1, VPS37C, WIZ, ZCCHC14, ZIM2, ZNF783, ZNF862, ZSCAN2

Decreased expression (98):
- AARSD1 (alanyl-tRNA synthetase domain containing 1)
- ALPK1 (alpha kinase 1)
- ATP8B2 (ATPase phospholipid transporting 8B2)
- C1orf159 (chromosome 1 open reading frame 159)
- C1orf56 (chromosome 1 open reading frame 56)
- CASP3 (caspase 3)
- CATSPERZ (catsper channel auxiliary subunit zeta)
- CD82 (CD82 molecule)
- CDK3 (cyclin dependent kinase 3)
- CIDEC (cell death inducing DFFA like effector c)
- CLCN2 (chloride voltage-gated channel 2)
- CLCN5 (Cl-/H+ antiporter 5)
- CLDN9 (claudin 9)
- CLUHP3 (CLUH pseudogene 3)
- CNGB3 (cyclic nucleotide gated channel subunit beta 3)
- CPPED1 (calcineurin like phosphoesterase domain containing 1)
- CROT (carnitine O-octanoyltransferase)
- CTDP1 (CTD phosphatase 1)
- CYP27B1 (cytochrome P450 family 27 subfamily B member 1)
- DGAT1 (diacylglycerol O-acyltransferase 1)
- DNAJA4 (DnaJ heat shock protein family (Hsp40) member A4)
- DNM1 (dynamin 1)
- DUSP13B (dual specificity phosphatase 13B)
- DYNC2H1 (dynein cytoplasmic 2 heavy chain 1)
- ERN2 (endoplasmic reticulum to nucleus signaling 2)
- FAM53B (family with sequence similarity 53 member B)
- FER (FER tyrosine kinase)
- FOSL1 (FOS like 1, AP-1 transcription factor subunit)
- FSD1 (fibronectin type III and SPRY domain containing 1)
- GAMT (guanidinoacetate N-methyltransferase)
- GNA12 (G protein subunit alpha 12)
- GNG4 (G protein subunit gamma 4)
- GRPR (gastrin releasing peptide receptor)
- GSTA4 (glutathione S-transferase alpha 4)
- H4C4 (H4 clustered histone 4)
- HDAC5 (histone deacetylase 5)
- HMOX1 (heme oxygenase 1)
- IFT140 (intraflagellar transport 140)
- IRAK4 (interleukin 1 receptor associated kinase 4)
- IRF9 (interferon regulatory factor 9)
- ITGA3 (integrin subunit alpha 3)
- JUNB (JunB proto-oncogene, AP-1 transcription factor subunit)
- KIAA0894
- KREMEN2 (kringle containing transmembrane protein 2)
- LIME1 (Lck interacting transmembrane adaptor 1)
- LINC00115 (long independently transcribed non-coding RNA 115)
- LRP2 (LDL receptor related protein 2)
- LZTS3 (leucine zipper tumor suppressor family member 3)
- MAP9 (microtubule associated protein 9)
- MBTPS2 (membrane bound transcription factor peptidase, site 2)
- MCOLN1 (mucolipin TRP cation channel 1)
- MID1IP1 (MID1 interacting protein 1)
- MRPL52 (mitochondrial ribosomal protein L52)
- NAV2 (neuron navigator 2)
- NPFFR1 (neuropeptide FF receptor 1)
- PDGFRL (platelet derived growth factor receptor like)
- PLCB3 (phospholipase C beta 3)
- PLD2 (phospholipase D2)
- PPFIA3 (PPFI scaffold protein A3)
- PSME3IP1 (proteasome activator subunit 3 interacting protein 1)
- RAB30 (RAB30, member RAS oncogene family)
- RAB3A (RAB3A, member RAS oncogene family)
- RGS19 (regulator of G protein signaling 19)
- RHBDD3 (rhomboid domain containing 3)
- RHPN1-AS1 (RHPN1 antisense RNA 1)
- RNF39 (ring finger protein 39)
- ROM1 (retinal outer segment membrane protein 1)
- RPH3AL (rabphilin 3A like (without C2 domains))
- SAMHD1 (SAM and HD domain containing deoxynucleoside triphosphate triphosphohydrolase 1)
- SEMA4A (semaphorin 4A)
- SERPINA5 (serpin family A member 5)
- SHARPIN (SHANK associated RH domain interactor)
- SLC68A1 (solute carrier family 68 member 1)
- SMCO4 (single-pass membrane protein with coiled-coil domains 4)
- SNHG20 (small nucleolar RNA host gene 20)
- SOAT1 (sterol O-acyltransferase 1)
- SPINK5 (serine peptidase inhibitor Kazal type 5)
- STAG3L1 (STAG3 cohesin complex component like 1 (pseudogene))
- STARD13 (StAR related lipid transfer domain containing 13)
- TFF2 (trefoil factor 2)
- THBS3 (thrombospondin 3)
- TMCC2 (transmembrane and coiled-coil domain family 2)
- TMEM62 (transmembrane protein 62)
- TMPRSS3 (transmembrane serine protease 3)
- TRAF2 (TNF receptor associated factor 2)
- TRIM5 (tripartite motif containing 5)
- TRPM4 (transient receptor potential cation channel subfamily M member 4)
- ZBTB3 (zinc finger and BTB domain containing 3)
- ZBTB48 (zinc finger and BTB domain containing 48)
- ZNF253 (zinc finger protein 253)
- ZNF324 (zinc finger protein 324)
- ZNF34 (zinc finger protein 34)
- ZNF432 (zinc finger protein 432)
- ZNF747 (zinc finger protein 747)
- ZNF76 (zinc finger protein 76)
- ZNF767P (zinc finger family member 767, pseudogene)
- ZNF8 (zinc finger protein 8)
- ZSCAN9 (zinc finger and SCAN domain containing 9)
